Organism: Homo sapiens
Source: Enrichr library RummaGEO DrugPerturbations 2025
Set type: genes differentially expressed after treatment with a drug or compound
Resource: https://rummageo.com/

Up-regulated or higher (803):
ABCA8, ABCG1, ABHD15, ABHD3, ACSL1, ACSL6, ACTA2, ACTBL2, ADAM19, ADAMTS1, ADAMTS13, ADAMTS15, ADAMTSL3, ADAMTSL5, ADARB1, ADCY8, ADGRE5, ADGRL1, ADGRL3, ADGRL4, ADM2, ADORA2B, ADRA1B, ADTRP, AJUBA,
AK4, ALCAM, ALDH1A2, ALDH1A3, ALDH5A1, ALOXE3, AMIGO2, AMZ1, ANGPTL4, ANKRD1, ANPEP, ANXA10, ANXA8L1, AOPEP, AP1G2, AP1M2, APLP1, APOBEC3A_B, APOL2, ARAP2, AREG, ARHGAP10, ARHGEF3, ARHGEF35, ARHGEF5,
ARMC8, ARSG, ARSK, ASCC1, ASPN, ATG10, ATP13A2, ATP2A3, ATP6V1B1, ATP8B3, B3GALNT1, B3GALT2, B4GALT1, BAIAP2L1, BANK1, BASP1, BCL2L13, BDNF, BEX2, BGN, BHLHA15, BHLHE40, BICC1, BMP8A, BPNT1,
BTN2A1, BUB1B-PAK6, C1orf198, C1QTNF1, C1S, C3, C3AR1, C5orf15, C5orf46, C5orf63, C8orf44-SGK3, CABLES1, CACNA1C, CACNG6, CACNG8, CADM3, CALCOCO2, CAP1, CARD11, CCDC190, CCDC40, CCDC8, CCDC80, CCL20, CCL27,
CCL5, CCN2, CCNA1, CD101, CD200, CD24, CD274, CD58, CDH10, CDH2, CDH6, CDH8, CDK5R2, CDNF, CEACAM19, CELSR1, CENPN, CES4A, CFAP251, CFAP263, CFB, CFH, CLDN1, CLDN14, CLIC3,
CLN5, CLTCL1, CMBL, CMKLR2, CNTN1, COL16A1, COL1A2, COL3A1, COL8A1, COL8A2, COLGALT1, COPG2, COPS8, CORIN, CORO2A, COXFA4L3, CPA4, CPNE7, CPPED1, CREG1, CRLF1, CROCC, CRYZ, CSF1, CSMD2,
CSTA, CTPS1, CXCL1, CXCL10, CXCL6, CXCL8, CXCL9, CXXC1, CYP2S1, CYP4V2, CYP7B1, CYRIA, DAAM1, DAW1, DCLK1, DCN, DCX, DDIT4, DDX18, DEGS1, DENND2D, DESI2, DHRS3, DHRS9, DIO2,
DKK1, DLX1, DNAH8, DNAJB9, DNAJC25, DNER, DOK4, DPH6, DPP4, DPYSL3, DSC3, DTD2, DTNB, DUSP12, EBF3, ECHDC2, EDA2R, EDIL3, EDN1, EEF1AKMT3, EFNA5, EFNB1, EGF, EGFLAM, EHHADH,
EIF2A, ELOVL2, EMB, EME2, EML2, ENC1, ENOX1, EPDR1, EPHA3, EPHB6, EPPK1, EPS8L2, EPSTI1, ERAP2, ERBB2, ERBB4, ERCC6, ERGIC2, ERLEC1, ERLIN1, EXT2, EXTL1, EZR, F2RL1, F3,
FAM156B, FAM177A1, FAM3C, FASN, FBLIM1, FBLN2, FBLN5, FBXL13, FBXO32, FGL2, FIBIN, FLVCR2, FMNL3, FOXA1, FOXC1, FOXC2, FOXG1, FOXP3, FOXS1, FPR3, FSTL1, FSTL3, FUCA1, FUT8, FZD8,
GAB3, GABBR2, GADD45B, GALNT10, GALNT3, GALNT9, GAREM2, GAS7, GATA3, GATA4, GATA6, GBGT1, GBP1, GCFC2, GCNT1, GDF6, GFI1, GGACT, GGT5, GLIPR1, GLIPR2, GLIS2, GLMN, GLRB, GLRX,
GNB5, GOLM1, GP5, GPAT2, GPC4, GPNMB, GPR132, GPR150, GPR158, GPR65, GPR87, GPRC5A, GPRC5B, GRAMD2B, GRIA3, GRIK5, GRIN2D, GRK4, GSTM1, GSTT2B, GUCY1A2, GYPE, HAND2, HAPLN1, HAS3,
HCAR2, HEPH, HERC6, HERPUD1, HHAT, HHIP, HHIPL1, HIC1, HIF3A, HIGD1C, HLA-F, HOXD3, HOXD4, HOXD8, HOXD9, HS3ST1, HS6ST1, HSF2BP, HSPB8, ICAM1, IFI44, IFIT1, IFITM10, IFNAR2, IGF2,
IGFBP3, IGFBP7, IGSF3, IKBIP, IKBKE, IL1A, IL1B, IL9R, INSYN1, IRS2, IRX3, IRX5, ISCA1, ITGA11, ITGA4, ITGA9, ITGB5, ITIH3, ITM2A, ITM2B, JADE1, JDP2, JPH3, KBTBD11, KBTBD8,
KCNAB2, KCNG2, KCNK6, KCNQ3, KCNS1, KCTD4, KLF5, KRT17, KRT18, KRT7, KRT8, KRT81, KRT86, LACTB, LAMC2, LANCL2, LARGE1, LCA5L, LDHA, LFNG, LHX9, LIMA1, LIN28A, LIPH, LITAF,
LMCD1, LMO3, LMOD1, LOC102724428, LOXL3, LPAR5, LPXN, LRP10, LRP12, LRRC15, LRRC2, LRRC38, LUM, LYNX1, LYPD1, LYRM9, M1AP, MAB21L1, MAOA, MAP6, MAPRE3, MARCHF10, MARCHF4, MATN2, MBOAT2,
MCF2L2, MDFI, MEDAG, MEGF6, MELTF, MEST, METAP1D, MFAP4, MFAP5, MFSD8, MGARP, MGAT4C, MGAT5B, MLLT11, MMP14, MMP19, MMP2, MN1, MOCOS, MOK, MORF4L2, MPPE1, MPZ, MPZL1, MRC2,
MRS2, MRTFA, MTHFD2, MX1, MX2, MXD1, MYADM, MYB, MYH1, MYH13, MYH4, MYH8, MYO16, MYO18B, MYOM2, MYPN, MYRF, NAAA, NANOS1, NAP1L3, NDUFA2, NEBL, NEDD9, NEGR1, NEK11,
NEK6, NEK7, NEMP2, NF2, NFIA, NFIB, NGF, NGFR, NGLY1, NKAIN2, NLGN4X, NOTCH2NLB, NPFFR1, NPIPA2, NPIPA8, NPIPB15, NPPB, NPTX2, NPTXR, NR2F1, NSG1, NSUN6, NT5C1B-RDH14, NT5DC1, NUDT16,
NXF3, OAS1, OASL, OMA1, OMD, OR2W3, OSGIN2, OSTM1, OTULINL, OTX1, OVCH1, OXGR1, OXTR, P2RX1, P2RX5, P4HA1, P4HA3, PACS1, PADI1, PADI2, PALLD, PANX2, PAPPA2, PAPSS2, PARP12,
PAWR, PCDH10, PCDH9, PCDHA4, PCED1B, PCGF5, PCK2, PDE10A, PDE6A, PDGFC, PDHX, PDLIM3, PDPN, PER1, PEX3, PFKP, PGRMC2, PHF10, PHOSPHO2, PIGS, PIGZ, PIP4K2C, PITX2, PIWIL2, PKDCC,
PKP2, PKP3, PLA2G4A, PLA2G4B, PLAAT3, PLAAT4, PLAC1, PLAT, PLEK2, PLEKHA2, PLEKHG3, PLK2, PLK3, PLOD2, PLP1, PLPP4, PLSCR1, PLXDC2, PLXNC1, PMEPA1, PML, PMP22, PMS2, PNKD, PNMA2,
PNPO, PNPT1, PODN, POGLUT2, POLR3G, PON2, POSTN, PPHLN1, PPM1H, PPM1K, PPP1R13L, PPP1R14A, PPP1R3C, PPP3CA, PRKCD, PRKCZ, PRNP, PROSER2, PRR15, PRR5L, PRSS23, PRUNE2, PSAT1, PSD4, PSTPIP2,
PTGFRN, PTGIS, PTGR2, PTGS1, PTGS2, PTPN20, PTPRU, PTTG1IP, PTX3, PVR, PYROXD1, PYROXD2, RAB3IP, RAC2, RARA, RARRES1, RBMS1, RBPMS2, RDH10, RECK, REM1, RFLNA, RFTN1, RGL3, RGS11,
RGS2, RGS4, RHBDF2, RIMS1, RIPK4, RNASEL, RND3, RNF151, RNF170, RPL9, RRAS2, RUMY3, RWDD2A, SACK1G, SALL3, SCAMP5, SCD5, SCG2, SCN3A, SCNN1A, SCO2, SEC14L2, SEC22B, SEL1L3, SELENOT,
SEMA4F, SEPTIN6, SERPINA1, SERPINE1, SERPINE2, SERPING1, SERPINI1, SEZ6L2, SFRP4, SGCD, SGCE, SGK1, SH2D4A, SH3BGRL, SHOX2, SIRAL2, SIRPA, SIX2, SLC12A8, SLC15A4, SLC16A9, SLC19A2, SLC20A2, SLC22A23, SLC22A3,
SLC22A5, SLC24A3, SLC25A21, SLC25A37, SLC2A1, SLC2A14, SLC35F3, SLC35G2, SLC38A3, SLC39A11, SLC46A3, SLC67A2, SLC7A2, SLC7A5, SLIT3, SMAD7, SMIM24, SMIM29, SNAI1, SNX24, SNX6, SOX17, SOX2, SPANXN3, SPARC,
SPATS2, SPECC1, SPINT2, SPOCK1, SPOCK2, SRGN, SRP54, SRPX2, SSR3, ST18, ST3GAL5, ST6GAL2, ST6GALNAC1, STAMBP, STC2, STK24, STX11, STXBP6, SUGCT, SULF1, SULT1B1, SULT1E1, SUSD3, SVEP1, SYNPO2,
SYT15B, TAGLN, TAPT1, TBC1D3E, TBX15, TBX18, TCTA, TDRD7, TFAP2A, TFAP2C, TFEB, TFPI2, TGFB2, TGFBI, THEM4, THNSL2, TIAM1, TIPARP, TK2, TM6SF1, TM7SF3, TMED10, TMEM156, TMEM164, TMEM165,
TMEM171, TMEM178A, TMEM44, TMEM50A, TMEM59L, TMPRSS4, TMT1A, TMTC1, TNFAIP6, TNFRSF11B, TNFSF13, TNIK, TNNT1, TOB1, TPBG, TPM1, TRIM21, TRIM58, TRIM61, TRIM62, TRPC4, TRPM3, TRPM4, TSC22D3, TSKU,
TSPAN13, TSPAN14, TSPAN8, TTC19, TTC7A, TTLL12, TTYH2, TUFT1, TXNIP, TXNRD3, UAP1, UBA7, UBL4A, UBXN10, UBXN2B, UCK2, UGCG, UGT2A1, ULK4, UNC13D, USB1, USP18, VANGL2, VDR, VIPR1,
VPREB3, VSIR, VSTM2L, WBP1L, WDR1, WDR41, WNK4, WT1, XXYLT1, YIPF5, ZBTB16, ZBTB47, ZC3H8, ZNF121, ZNF185, ZNF266, ZNF274, ZNF280A, ZNF302, ZNF334, ZNF429, ZNF433, ZNF577, ZNF641, ZNF79,
ZNF814, ZNG1A, ZPLD1

Down-regulated or lower (1337):
BEND4, DACH2, FLCN, EPHB4, HOXA6, RUNDC3B, SEMA3G, COL18A1, IGFBP2, RPS6KA6, ORAI2, BCO1, CCDC3, GPC1, ZBTB46, PCDH1, WLS, MAP4K2, RHOJ, PDGFB, HOXA5, DRD1, PDE5A, NHSL2, NDN,
MCTP1, GASK1B, MTSS2, FOXL1, USHBP1, SYT9, SMIM10L2B, APPL2, VAV3, ZDHHC13, PRR9, RASA4, LHFPL6, DHCR24, NETO2, CCR1, RASIP1, ID2, INA, ABLIM3, FNDC1, PRR29, KHK, SULF2, C17orf100,
TMC6, TMSB15B, ZNF474, KHDRBS2, SLC13A4, PRSS12, PPM1F, KCNS3, TRPA1, PDGFRB, KCNN2, MAP3K12, ABCG2, SH3BGRL2, KITLG, ADAMTS18, GPC6, DTNA, FAM124A, CLEC19A, MATCAP1, IDO1, GPR68, EFNB3, ABLIM1,
NR1D1, FRMD8, EXOC3L1, NOSTRIN, MARCKSL1, SNX33, ETV1, FAM90A1, PPP2R5A, TTC32, CSGALNACT1, SLC29A4, CCND2, NR4A1, PHEX, GPR137C, STX1B, PTPRQ, RASA4B, NAMPT, CSF2RB, EMP1, DCAF12L1, ZNG1F, FXYD2,
SBK1, RIMS2, BATF3, SYT1, ST6GALNAC3, CDH5, FADS2, NR1D2, GPM6B, LONP1, CGNL1, PRPH2, RTL5, ECM1, CYTL1, DIRAS3, TEAD2, LSAMP, PLA2G7, CAMK1G, CAPN11, FMOD, TMEFF2, NELL2, VSIG2,
AFF3, AVPR2, FOXP2, HID1, GET1-SH3BGR, CHST15, GLIS1, RORA, FZD4, INKA2, CLDN7, ASB5, MTURN, TMEM35A, PFKM, RFTN2, EEPD1, MMRN2, ARSI, FGFR1, CD9, ANKRD18A, CCDC69, IDH1, SH2D3C,
ANKRD55, SOX18, TACC2, SNTG1, CXCL2, BAALC, NTSR1, SLC40A1, BACH2, TMC7, IL4I1, DYNLT5, SLCO4A1, TMEM150C, HOXB7, TDRD10, CLDN4, SOD3, CD163L1, NDRG1, CAV1, CACHD1, KIAA0040, MDFIC, FZD1,
RIN2, GDPD5, DEPP1, ARFGEF3, CTSB, SFRP1, MXRA5, PPP1R1C, MSR1, TBKBP1, C6orf141, ZNF512, GJD3, BACE2, CYP26A1, SAMD5, ARHGEF40, SLC5A4, TSLP, NLRC3, EFCC1, CASP12, SERPINB7, BCAM, VASH1,
CDK19, LRRC1, ELFN1, P2RY2, NRG1, PIK3C2B, ASRGL1, FLYWCH1, SH2B3, PRKCQ, H3C13, TCF7L1, ETF1, CYFIP2, KLHL17, ADAP2, GBP2, ELAPOR2, ARHGAP17, RASA3, GBX2, GIPC3, C3orf70, LAMA4, FAXDC2,
KSR2, GAA, DYSF, CD47, MOV10L1, HOXB9, CCRL2, KCNH8, CDK11A, DDIT4L, HECW1, ARHGAP27, SFMBT2, NES, SOCS2, TMC8, FRMD4B, PARD6G, ADORA2A, S1PR1, SAMD14, LPAR1, PRRX1, GPRIN1, PLA2G3,
FILIP1, OSBPL1A, STAB1, UGT1A7, GRPR, WNT7B, PRMT2IP, SNN, SLITRK2, FZD7, CLDN11, CDC50B, PRRT2, LRATD1, PIM3, CCDC74B, WBP4, UACA, FGF5, DNALI1, MTUS1, SEMA3F, CYP1A1, LRRC37A3, ARHGAP33,
PPARGC1A, CDCP1, GRTP1, WIF1, OSBPL5, APBA1, NOTCH3, CYP27C1, NCKAP5, LMNB2, RNF182, IRX2, ANKRD33, FBP1, FRZB, LLGL1, MSANTD3-TMEFF1, BTBD16, ADAMTS4, GRAMD1C, ABCC9, CXCL3, IL1RAPL1, ANGPTL2, LRRN1,
SLC8A1, SYNPO2L, CAND2, FAM78A, ZKSCAN2, DRAXIN, MFNG, PKNOX1, NACAD, GIMAP7, ICAM2, FDFT1, NUP210, ALDH1A1, AK5, CHRM2, ZNF22, SEMA6B, CPT1C, KRT80, RNF145, PDE1B, GPM6A, ULK1, RHPN1,
ENPP1, NOVA2, ERG, MANSC1, CORIN, FGD5, CDK15, SNTB1, CBX1, AP3M2, LY75-CD302, CORO2B, PLD2, PDPK1, MYZAP, NANOS3, OSBP2, PROX1, TTLL11, ANKH, H1-0, SULT1C4, C11orf96, PABIR2, DNPEP,
LCP2, NNAT, MEF2C, LMNB1, KANK3, STEAP2, DCC, SLC39A4, CCZ1B, SNX10, IL12B, HS3ST3A1, TOX2, ITPRIPL1, POLD3, PTCHD4, TMEM88, ACKR3, ZBED1, GDF5, DGLUCY, SCD, TBX2, PDZRN3, HSD17B2,
RFLNB, ROBO4, TRIM55, WWC1, PDE3B, ASB9, HOXA2, TEF, ANK1, FAM171A1, PLCB2, CIART, IRAG1, POU5F1, PDZD2, TBCD, VSIG10, VWA5A, DGKD, GABRB1, ARHGAP44, SCARF1, ANKEF1, ZNF726, PFKFB4,
ARHGEF6, PLEKHN1, TULP3, SIPA1L2, FZD9, TMEM273, UCP2, CLU, TTC39A, RAVER2, MEOX2, SMAD1, SQLE, HOXB4, C12orf75, PRKG1, CD93, PCDHGA6, NEIL1, PCDHGC5, DSCAM, B3GALT1, TIE1, NLRP1, TNIP3,
GALNT18, GPAT3, GNA14, MYRIP, GJA4, ASXL3, TAMALIN, GPR37, EPHX4, TMCC3, HOXA10, CCDC149, LRRC32, SH3BP2, ICA1, TMEM26, FGF12, KIF21B, SNCA, TRPV4, KDM2B, TSPAN15, APOL1, FAM162B, RGMB,
CCM2L, BLOC1S5, CLIP2, PKN1, PLCH2, DMRTA1, TNFRSF10C, ANO2, RASAL3, SPINK5, GLUL, PCDH12, MPZL2, FOLH1, NOTCH2NLR, PLPPR4, VWC2, PKD1L1, PLEKHG1, RALGAPA2, SPOCD1, PGBD1, SMPDL3B, TMEM185B, MFGE8,
ALPK3, NPRL3, PKN3, SBNO2, CALCRL, PNMA6A, GDF3, EPHB1, SPSB4, PDK3, SH3RF3, RCAN1, PCDH15, GPSM1, CRACDL, LMO4, CALML4, TNFSF18, CETP, CEP57, LAPTM5, NR4A2, HS1BP3, DUSP6, KIF7,
ILRUN, TSPAN11, TSC22D1, AIF1L, FMN1, RASGRF2, MMP1, METTL27, PDE9A, NOTCH4, TBX5, TBC1D8, FAM241A, MYO5C, KCNMA1, PLVAP, SEPTIN3, PALD1, TMEM108, TNFRSF19, EPB41L4B, GPR162, CHODL, SOX11, NRK,
STEAP3, THSD1, STMN3, ZDHHC7, ZNF853, HTRA3, CHST6, MCHR1, TBC1D30, SHE, SSBP3, DNM1, INSC, INSIG1, CFI, OBSCN, AJAP1, EXT1, MINDY4, SPNS2, SDC2, ANKLE1, ZRANB3, PAG1, AGPAT5,
NPR1, COL7A1, PPARG, RAB15, CNKSR3, POU2F2, SLC7A14, ADAMTS2, GIMAP1, SLC22A17, GSTT2, MUSK, CLEC1A, GPR161, HOXB3, EREG, RUNX3, ZNF711, RNASE1, SLC9A9, OSR1, DLL4, CHRD, HDAC5, THSD7A,
CDK2, FOXD1, HOXA3, DIRAS1, ANKRD33B, ESAM, ITGA8, MXRA8, VAT1L, SH2B2, ADGRG1, IL7R, JUN, ANKRD13A, CREG2, PRDM1, SEC16B, DKK3, PDE4B, ATP8A1, MRGPRF, A2M, FOXF2, C1QTNF6, SV2A,
VWF, CCDC188, LPAR3, SPTA1, NFYA, MEIS1, RAPGEF4, HSD11B1, FAM180A, MMP10, CTSS, SCARA3, PRRX2, RGS12, NCAM1, PREX2, C1orf226, PLEKHG4, SDC1, CAB39L, PBX2, DOC2B, SSBP2, LMBR1, TNFSF10,
TNFRSF6B, MID1IP1, SNRK, IL3RA, PAMR1, HIP1, DSC3, GHR, TPD52, GTF2H2, RELL1, RGS5, GPR176, SIGLEC15, GMNN, RASGRP3, RPH3AL, CSPG4, SYDE1, KCNA6, DENND3, ZBTB12, SEMA3A, ARHGAP28, GGTA1,
TRAF1, RBP4, RSPH10B2, BCR, HMOX1, SLCO2A1, APOL3, CMKLR1, BCL10, FBXL19, DYRK3, CAVIN2, TRNP1, ARGLU1, SLC25A21, PRKAR2B, ENPP2, PLPPR5, PTP4A3, TRIOBP, ITGA6, CD4, ALK, KCNU1, PIK3CG,
LMO2, HMGCR, FYN, CORO6, ZNF366, FLRT3, PCDH7, SLC16A14, GIMAP2, TRAF7, PPFIA4, IL18R1, CACNB3, PYGB, PDE2A, HLA-DRB1, NSUN7, FOXK2, SYT7, PCDH18, MRI1, PLA2G4C, CD34, SOAT2, EXOC6,
PITPNC1, SEMA6A, DHH, ADAM23, TNFRSF1B, PTPRE, SAV1, SDR42E1, PCSK9, KCNN3, PRDM8, NEURL1B, GNG2, AGPAT4, MEX3A, PEX5, GFOD2, FBXL7, ITGA5, SPARCL1, VWCE, SPAG5, RNF144A, CRACD, HOXA11,
FGF7, LRRC4, MGAT4A, SCHIP1, SOD2, MB21D2, PCDHGA9, COL17A1, TRO, EHD3, RGS7BP, EMP2, LDB2, BTG1, TPGS1, TMEM132B, GPRASP1, CD207, KRTAP4-12, PITPNM3, CRACR2B, LIAT1, FLT4, RCOR2, SKAP2,
AMACR, MSMP, PRDM16, LRCH2, BRINP3, ADAM8, ABTB3, TGFB3, POPDC3, ADGRF5, GIMAP5, BIRC2, GIMAP6, HSD3B2, PKHD1L1, EXOC3L2, PGAP4, LONRF3, SHISA3, MEX3D, CRTAC1, BCL11B, COL12A1, HOXA7, C2CD4B,
RXFP3, PLCB1, NKX3-2, ROBO2, KCNJ8, NHSL3, ESM1, ELMOD1, HOXA9, PCDHB14, F11R, DACH1, LY6K, SLC43A3, SLC14A1, KCNAB3, COL6A2, FAM107A, LYVE1, FGFRL1, SLC45A4, NR3C2, TBX3, SGCZ, STEAP1B,
CST1, GALNT8, KCNE3, SHROOM3, HTRA1, TFEC, HEY1, UBD, GPC2, DENND2B, PLXNA4, PCDH17, TMEM163, EBF1, AGAP9, CTAGE8, FMN2, MAP3K5, AHRR, FAM219A, PLCG2, ENO2, TNFRSF10D, SIX1, KCNJ2,
PLEKHA6, GPR85, MCF2L, AUTS2, GIMAP8, TMEM158, ARRB1, AP1S2, TSPAN12, BCL6B, STC1, PLLP, RBM24, LTBP4, COL27A1, PDCL, MYCN, RIN3, SYT2, PPP1R9A, TSPAN18, SYPL2, PPP1R16B, LAMB3, SH3BP5,
SCN5A, DIPK2B, HNMT, APOB, PRKCH, RAB38, LIMCH1, SELENOP, CCDC120, DCHS1, SRSF12, SLC18B1, ATP1B1, CHN1, CNOT12, BRSK1, HSD11B2, SP6, EML1, ABI3, SYNE3, TMEM119, TUB, CHST1, RND1,
EFS, SLC9A5, TRIM3, NUDT10, PSG4, TOX, ST8SIA4, SPATC1L, SNAP25, ELFN2, NFATC2, TMEM200C, NR0B1, C14orf132, SLITRK4, ARHGEF15, HOXB5, NLGN1, TCF21, NEO1, FAM124B, ACSS1, ZNF438, COLGALT2, IRF1,
CYB561, DTX4, CYTH1, G0S2, ARL4C, FAM237B, NUAK2, RPAP1, NFIL3, PHLDA1, CELA2B, CERK, ADAMTS14, VSTM4, LIN7A, TRIML2, NPFFR2, SNCAIP, PTPRN2, CDIN1, UNC5D, C22orf15, GCNT4, ADGRB2, ATL1,
SAXO1, ABCA3, BEX5, SGIP1, PRXL2A, IMPG1, INPP5D, BRD8, TNFRSF11A, MARCHF9, MAMDC2, SOCS3, PZP, RFX8, NKX6-1, TLE2, LIF, SYTL2, XDH, BTG2, LRRC70, WDR62, PRR16, SPINK9, ZNF492,
PLPP3, DOT1L, EFNA1, KRT3, MBOAT7, MRC1, YPEL2, GDF11, SPAAR, MSMO1, EPHA4, CADM4, GBP6, TJP2, HEY2, CASZ1, NRN1, SBSN, RALB, TTC29, CPNE5, SMAD3, COLEC12, MDGA1, LAYN,
FABP4, FST, PCDHGB7, GPRIN3, NDNF, N4BP3, DCSTAMP, NTNG2, CLDN5, FTCD, LRRC8C, FLT1, FRMD3, GCNT2, ACSL5, MLLT3, NALF1, SH3TC1, SEMA6C, CEACAM21, FOXM1, LOXL2, VASH2, POU4F1, SPTBN2,
WDR91, TCF7, PLAU, ZNF521, KCNF1, PCDHGB6, GIMAP4, MREG, PTCHD1, ADRB2, NEURL4, MMP7, HMGCS1, CYP51A1, CHGA, MEAK7, ANKRD18B, STRBP, ADCY4, RGL4, CD82, PLEKHG4B, PCDHGC3, TNNC1, PTPN3,
SYNJ2, EFHC2, STARD8, BMF, AADAC, MCAM, TIPE1, ANO5, OLFML3, PLPPR1, CHST2, PRKAA2, OLFML2B, RAPGEF3, IQSEC3, SLC4A8, COL6A1, ZNF804A, TMEM170B, LIPG, CXCR4, CYYR1, CCL16, RAB3B, WDFY4,
ZNF76, HHEX, TLL1, CA4, FGF16, DPF3, FAM110D, ZNF385D, TRPC6, KCTD15, MMRN1, PDE7A, NUDT4, WFS1, JAG2, TBX1, CDHR1, APBA2, SDCBP, PLCD3, ZMAT1, JAKMIP2, CLIP3, TBX4, PREX1,
XIRP1, SATB1, UAP1L1, LURAP1L, SPTBN5, SEMA7A, CARD8, RCAN3, DCAF5, HSPA12A, PAX9, OXCT2, KALRN, HSPA12B, HECW2, PNPLA6, SMPDL3A, LRRC17, FRY, REPIN1, PRND, MTSS1, CCDC102B, GALNT6, HTR7,
FIGNL2, BMERB1, MERTK, KIF19, WDR45B, TENT5C, H6PD, HEYL, RHOQ, ACE, SAMD12, HOXA4, TRIB1, TMEM255B, SOBP, ADAMTS9, PECAM1, TBC1D1, RELN, KCNG1, NXN, KIF26A, ADRA1D, P2RY1, GNGT2,
CLEC9A, FAM107B, CBX2, GIMAP1-GIMAP5, CAMK2D, COLEC11, DDR2, INHBA, OPRL1, NBPF26, KRABD2, ATG16L2, SH2D5, HSD17B14, SCUBE3, GRK5, HCLS1, CACNA2D4, TM4SF18, FOXP1, ARHGEF10L, RXRA, CISH, COL5A3, AFAP1L1,
QPRT, SOX9, TBXAS1, FOXF1, SHANK2, RASL10B, DAB2IP, CASKIN2, EPCIP, MYO1D, CPXM1, MTG2, GLCCI1, ENTPD1, TP53INP2, SYT12, H4C15, WNT16, HAS2, KLF11, SPRY2, TSPAN9, TRAM1L1, IL33R, CIDEA,
CCDC178, TRPC3, USP29, LHX6, ELMO1, MOXD1, TAGLN3, STYK1, RALGDS, SLC1A1, LRRC20, HRH2, ANGPT2, GOLGA6L9, S100A3, LYPD6, RPE65, WSCD1, NRARP, DBNDD2, ADGRA3, PGF, PROB1, DHCR7, SEMA3B,
CCL23, RASSF2, MMD, SEMA6D, RARG, PCDHAC2, IFT122, CHRNA1, CTTNBP2, VSNL1, CD69, MYLK, TIMP3, PKIG, NMT2, PMAIP1, MAF, TAL1, NPBWR1, BMX, RNF128, STK32B, SOX7, DOK6, ARVCF,
FAM171A2, FLG, OLFM2, SPINK2, LRFN5, MPP3, KCNC1, APLN, CYP27A1, WIPF3, CPA4, NDRG4, EYA4, COL15A1, AFAP1L2, CAVIN4, CCDC92, SHANK3, SMOC1, PTGER2, C1orf115, SLC16A13, RP1L1, STX3, ARG2,
EMCN, ACVRL1, DUSP10, CAMKK2, FAM131A, EHD2, TRHDE, DLGAP4, PTGFR, PRDM5, CD40, FAM89A, NDP, RAPGEF5, CA8, CLEC1B, MALL, ITGA10, S1PR4, TACSTD2, NLGN2, PRXL2B, GIPC2, ARMCX2, SLC1A4,
KLHL6, TP53I11, GNE, GMFG, CDR2L, BEX4, SLC29A2, LZTS1, CLEC12B, CLSTN1, KAZN, SLITRK5, KLHL3, TUNAR, ARHGAP4, FAM131B, LSP1, SLC26A9, JAM2, INHBB, HLX, FOSL1, ENTREP3, PKP1, NMNAT2,
DUSP4, NRXN2, MAPK8IP1, SNAI2, ADPRHL1, SHROOM4, NRROS, THRB, SETBP1, CKB, HS3ST3B1, SORD, PDE7B, GDF10, PRR19, GABRQ, ENTPD8, FABP3, HOXB6, FAM167B, TSPAN7, RGS3, GFPT2, CASP9, ZSCAN2,
CLEC14A, SELE, HMGA1, CCL14, EDNRA, GLT8D2, RNF144B, SGSM2, BLK, TNFAIP2, QPCT, CASP10

Gene set: GSE233679 14 V 15 NICOTINAMIDE HUMAN
Study: GSE233679
